Organism: Homo sapiens
Source: Enrichr library RNA-Seq Disease Gene and Drug Signatures from GEO
Set type: genes differentially expressed between conditions of a GEO RNA-seq study
Resource: http://www.ncbi.nlm.nih.gov/geo/

Up-regulated or higher (498):
ABCC1, ABCG1, ABHD2, ABL2, ACO1, ACP2, ACSL1, ACTN1, ACTR2, ACTR3, ADAM10, ADAMTSL4, ADAR, ADGRE2, ADIPOR1, ADM, ADORA2A, AGRN, AGTRAP, AKR1B1, AKR1C1, AL513122, ALOX5, ALOX5AP, AMPD3,
ANPEP, ANXA5, APLP2, APP, AQP9, ARHGAP31, ARPC2, ARPC5, ASAP1, ATF5, ATP13A3, ATP1A1, ATP2A2, ATP2C1, ATP6V1A, ATP6V1B2, ATP6V1H, AZIN1, B4GALT1, BCL2A1, BCL6, BHLHE40, BHLHE41, BID, BTG1,
BTG2, BZW1, C1orf122, C3AR1, C5AR1, CA12, CA2, CALM1, CANX, CAP1, CBX6, CCL13, CCL18, CCL2, CCL20, CCL22, CCL23, CCL24, CCL3, CCL3L3, CCL4, CCL4L2, CCL5, CCL7, CCL8,
CCND3, CD14, CD163, CD300E, CD38, CD40, CD44, CD48, CD53, CD55, CD82, CD83, CD86, CDC42SE1, CEBPB, CES1, CFLAR, CHST11, CHST15, CHST2, CISH, CITED2, CKAP4, CLEC12A, CLEC4A,
CLEC4E, CLEC5A, CLEC7A, CLIC4, CMTM6, COLEC12, COLGALT1, COXFA4L3, CRIM1, CSF2RA, CSF2RB, CSF3, CTSB, CTSC, CTSH, CTSL, CXCL1, CXCL16, CXCL2, CXCL3, CXCL5, CXCL6, CXCL8, CYBB, CYP1B1,
DDX3X, DDX5, DENND5A, DHCR24, DMXL2, DNAJA1, DNAJB6, DOCK4, DOCK8, DPYD, DRAM1, DSE, DUSP4, DUSP6, EFHD2, EHD1, EIF4G1, EIF4G2, ELL2, EML4, EPB41L3, EPSTI1, EREG, ETS2, FADS1,
FBP1, FBXW5, FCAR, FCER1G, FCGR2A, FCGR2B, FCGR3A, FCN1, FGR, FKBP4, FLNA, FMNL3, FNDC3B, FOSL2, FURIN, G0S2, G6PD, GK, GLIPR2, GLRX, GLUL, GNA12, GNA15, GNS, GPR68,
GPR84, GRAMD1A, GRINA, GSN, H1-0, H3-3B, HBEGF, HCK, HELZ2, HIF1A, HIP1, HIPK2, HK2, HK3, HS3ST3B1, HSP90AA1, HSP90AB1, HSP90B1, HSPA1A, HSPA5, HSPA8, HYOU1, ICAM1, IDO1, IER3,
IER5, IFI35, IFI44, IFIT1, IFIT2, IFIT3, IFNAR1, IFNGR1, IFNGR2, IGF2R, IGSF6, IKBKE, IL10RA, IL13RA1, IL17RA, IL1A, IL1B, IL1R2, IL1RN, IL23A, IL2RA, IL2RG, IL3RA, IL4I1, IL6,
IL7R, INHBA, IRAK2, IRAK3, IRF7, ISG15, ITGA5, ITGAV, ITGB1, ITGB3, ITPRIP, IVNS1ABP, KCNN4, KIFC3, KMO, KPNB1, KYNU, LAP3, LAT, LCP1, LCP2, LDHA, LILRA3, LILRB1, LILRB2,
LILRB4, LIMK2, LRP10, LRRK2, LSS, LTBP2, LY6E, LYN, LYZ, MAP2K3, MAPKAPK2, MARCKSL1, MCEMP1, MCL1, MERTK, MINK1, MLLT6, MMP1, MMP14, MMP19, MMP9, MPZL1, MRC1, MRPS6, MS4A7,
MSC, MSN, MT-ND4L, MT1E, MT1F, MT1G, MT1H, MT1M, MT1X, MT2A, MTF1, MX1, MX2, MXD1, MYD88, MYL12A, MYOF, N4BP1, NAMPT, NAMPTP1, NCEH1, NCF1, NCF2, NCOA4, NCS1,
NDP, NDRG1, NDRG2, NDST1, NDUFV2, NECTIN2, NFKB1, NFKB2, NFKBIA, NFKBIE, NFKBIZ, NIBAN2, NINJ1, NOTCH3, NPC1, NPTN, NR1H3, NR3C1, NRP1, NUP98, NUS1, OAS1, OAS2, OAS3, OASL,
OLR1, OSM, P4HA1, PAPSS1, PARP14, PARP9, PCNX1, PDE4A, PDE4B, PDE4DIP, PDIA3, PDLIM7, PDPN, PEA15, PFKFB3, PFKP, PGAM1, PGD, PGK1, PHC2, PICALM, PID1, PIK3AP1, PILRA, PIM3,
PITPNA, PKM, PLA2G7, PLAU, PLAUR, PLEKHB2, PLK3, PLSCR1, PMP22, PNKD, PNP, PNPLA6, PNRC1, PPBP, PPIF, PPP1R15A, PPP1R18, PRKCD, PROCR, PSMA6, PSTPIP2, PTAFR, PTGES, PTGS2, PTPN1,
PTPN12, PTPRE, QPCT, QSOX1, RAB31, RAB5IF, RAC2, RAI14, RAP1B, RAPGEF1, RASSF4, RCAN1, RELB, RHBDD2, RHBDF2, RILPL2, RNF144B, RNF149, RNF19B, RNF213, RSAD2, RUNX1, S100A8, S100A9, S100B,
SBNO2, SCARF1, SDC2, SDC4, SEMA6B, SERPINA1, SERPINE1, SH3BP5, SH3PXD2B, SIGLEC10, SIRPA, SLAMF7, SLAMF8, SLC11A1, SLC16A10, SLC16A3, SLC1A3, SLC20A1, SLC2A3, SLC2A6, SLC31A1, SLC31A2, SLC39A8, SLC3A2, SLC41A2,
SLC43A2, SLC43A3, SLC5A3, SLC6A6, SLC7A11, SLC8A1, SMOX, SNX10, SOAT1, SOCS3, SOD2, SPHK1, SPP1, SPPL2A, SPTAN1, SQOR, SQSTM1, SRC, SRGN, SRXN1, ST3GAL1, ST3GAL2, STAT1, STAT3, STEAP3,
STOM, SURF4, SUSD6, TAP1, TBC1D9, TFRC, TGM2, TGOLN2, THBS1, TIMP1, TLN1, TLR2, TMBIM1, TMEM132A, TNFAIP3, TNFAIP6, TNFSF13, TNFSF15, TNIK, TNIP1, TNS3, TPI1, TPM4, TRAF1, TREM1,
TRIM25, TSC22D1, TSPAN3, TXN, TXNIP, TXNRD1, TYMP, UBE2D3, UBE2Z, UGP2, UPP1, VASP, VCAN, VDR, VEGFA, VSIG4, WTAP, XBP1, YWHAG, ZC3H12A, ZEB2, ZNFX1, ZSWIM4

Down-regulated or lower (497):
ABHD12, AC010970, ACP5, ACTB, ACTG1, ADA2, ADAM8, ADORA3, AHNAK, AIF1, AKR1A1, ANKH, ANXA11, ANXA2, ANXA6, AP1B1, AP2A2, AP2M1, AP2S1, APMAP, APOC1, APOE, ARF5, ARHGAP4, ARHGAP45,
ARHGDIA, ARHGDIB, ARL4C, ARL6IP4, ARPC1B, ARPC3, ARPC4, ARRB2, ARRDC2, ASAH1, ATF4, ATP5F1A, ATP5F1E, ATP5MC2, ATP5MF, ATP5MG, ATP5PO, ATP6AP1, ATP6V0C, ATP6V0D1, ATP6V0E1, ATP6V1F, B2M, BLVRB, BMF,
BRI3, BSG, BTF3, C1QA, C1QC, CALM2, CALM3, CAPG, CAPNS1, CAPZB, CCDC152, CD163L1, CD36, CD37, CD4, CD52, CD59, CD63, CD68, CD74, CD81, CD9, CD99, CEBPA, CEBPD,
CFD, CFL1, CHI3L1, CLCN7, CLEC11A, CLTA, CNPY3, COPE, CORO1A, CORO1B, CORO7, COTL1, COX4I1, COX5B, COX6B1, COX7C, COX8A, CPVL, CRABP2, CRTAP, CSF1R, CST3, CSTB, CTD-2192J16, CTSA,
CTSD, CTSK, CTSS, CTSZ, CYB561A3, CYBA, CYFIP1, CYP27A1, CYTH4, DAB2, DBI, DBP, DDOST, DNASE2, DPEP2, DPP7, ECM1, EEF1A1, EEF1B2, EEF1D, EEF1G, EEF2, EGLN2, EIF1, EIF3C,
EIF3D, EIF3E, EIF3F, EIF3G, EIF3H, EIF3K, EIF3L, EIF4B, ELOB, EMILIN2, EMP3, ENG, EPN1, ERGIC3, ERP29, F13A1, FAU, FCGRT, FES, FKBP8, FN1, FUCA1, FXYD5, GAA, GABARAP,
GADD45GIP1, GAPDH, GAS7, GLIPR1, GLMP, GM2A, GMFG, GNAI2, GNAS, GNPDA1, GNPTG, GPNMB, GPX1, GPX4, GRAMD4, GRK2, GRN, GSTK1, GSTP1, GUK1, GUSB, H1-10, H2AX, H2AZ1, H2AZ2,
H3-3A, HADHA, HCLS1, HDLBP, HEXA, HEXB, HLA-A, HLA-B, HLA-C, HLA-DMA, HLA-DMB, HLA-DPA1, HLA-DPB1, HLA-DQB1, HLA-DRB1, HLA-DRB4, HLA-DRB5, HLA-E, HMG20B, HMGB1, HMGB2, HMGN2, HMOX1, HNMT, HNRNPA1,
HNRNPA2B1, HOMER3, HPS1, HTRA1, IDH2, IFI30, INPP5D, ITGB2, ITGB5, ITM2B, JPT1, KCNAB2, KCTD12, KIAA0930, KLHDC3, KLHDC8B, LAMP1, LAMTOR4, LAPTM5, LDHB, LGALS1, LGALS3, LGALS3BP, LGALS9, LGMN,
LIPA, LMNA, LPAR6, LRP1, LRPAP1, LSP1, LY86, MACROH2A1, MAFB, MAN2B1, MAZ, MFSD12, MGAT1, MICAL1, MKI67, MMP2, MMP7, MPEG1, MPP1, MRC2, MS4A4A, MS4A6A, MSR1, MT-ATP6, MT-CO1,
MT-CO2, MT-CO3, MT-CYB, MT-ND1, MT-ND2, MT-ND3, MT-ND4, MT-ND6, MTATP6P1, MTND1P23, MTRNR2L1, MTRNR2L12, MTRNR2L6, MTRNR2L8, MXD4, MYL6, MYO1F, MYO9B, MZT2B, NACA, NAGK, NAP1L1, NCF4, NDUFA1, NDUFA13,
NDUFB9, NDUFV1, NISCH, NME2, NOP53, NPC2, NPIPB5, NPL, NPM1, NUCB1, NUPR1, OAZ1, OS9, OXA1L, PABPC1, PABPC4, PARL, PARVG, PBXIP1, PCBP2, PEBP1, PECAM1, PFDN5, PFN1, PIK3IP1,
PITHD1, PKN1, PLA2G15, PLCB2, PLD3, PLEKHM2, PLTP, PLXDC2, PLXND1, POLR2E, PPIA, PPIB, PPP1CA, PPP2R1A, PPT1, PRKCSH, PSAP, PSMB10, PTMA, PTMS, PTPN18, PYCARD, QARS, QPRT, RAB32,
RABL6, RAC1, RACK1, RALY, RAP2B, REEP4, RENBP, RGS10, RHOA, RHOG, RIN3, RNASE1, RNASE6, RNASEK, RNASET2, RNF130, RNH1, RNPEPL1, RPL10, RPL10A, RPL11, RPL12, RPL13, RPL13A, RPL14,
RPL15, RPL17, RPL18, RPL18A, RPL19, RPL21, RPL22, RPL23, RPL23A, RPL23AP42, RPL24, RPL26, RPL27, RPL27A, RPL28, RPL29, RPL3, RPL30, RPL31, RPL32, RPL34, RPL35, RPL35A, RPL36, RPL36A,
RPL36AL, RPL37, RPL37A, RPL38, RPL39, RPL4, RPL41, RPL5, RPL6, RPL7, RPL7A, RPL8, RPL9P8, RPLP0, RPLP1, RPLP2, RPS10, RPS11, RPS12, RPS13, RPS14, RPS15, RPS15A, RPS16, RPS17,
RPS18, RPS19, RPS2, RPS20, RPS21, RPS23, RPS24, RPS25, RPS26, RPS27, RPS27A, RPS28, RPS29, RPS3, RPS3A, RPS4X, RPS5, RPS6, RPS7, RPS8, RPS9, RPSA, RTN3, S100A11, S100A4,
S100A6, SARAF, SAT1, SCAMP2, SELENOP, SELPLG, SERF2, SERPINB6, SH3BGRL3, SLC12A7, SLC25A3, SLC25A5, SLC25A6, SLC37A2, SLC7A8, SND1, SNRNP70, SNX6, SORBS3, SPI1, STAB1, STMN1, TACC3, TBXAS1, TECR,
TGFBI, TIMP2, TKT, TLE5, TMEM219, TMEM37, TMSB10, TMSB4X, TNFRSF14, TNFRSF1B, TPCN1, TPD52L2, TPP1, TPSB2, TPT1, TREM2, TRPM2, TSPAN4, TSPO, TTYH3, TUBA1A, TUBA1B, TUBB, TUFM, TWF2,
TYROBP, UBA52, UBB, UBXN1, UBXN11, UBXN6, UCP2, UQCR11, UQCRB, UQCRC1, UQCRC2, USF2, VAMP8, VAT1, VEGFB, VIM, VSIR, WAS, YBX1, YPEL3, ZNF385A, ZYX

Set: Mycobacterium tuberculosis GC1237 Macrophage 48hr GSE67427
Study: GSE67427
